Silenced gene: TUNAR
Species: Homo sapiens
Database: CM4AI KOLF21J CRISPRi Gene Perturbation Atlas, Harmonizome

Up-regulated genes (221):
ACER1, ADGRG1, ANXA2R, APOC4, ARGFX, ARHGAP15, ARHGEF15, BEX5, BFSP2, BHLHA9, BLVRA, BOLA1, BRME1, CABCOCO1, CACNG1, CAPNS2, CARD16, CARD19, CCDC74B, CD164L2, CD28, CENPQ, CEP63, CERKL, CIB4,
CIMIP5, CMTM5, CMTR2, CREB3L3, CRH, CRLF1, CRYAA, CXCR2, CYP1A2, CYP2D6, CYP2F1, DDX42, DHDDS, DLK1, DNAI7, DNASE1L3, DPEP2, DRC5, DRC7, DTD2, DUSP29, EEPD1, EFCAB3, EMX2, ENTPD8,
ERICH4, ERVV-1, EZHIP, F2RL3, FAM209A, FAM228A, FAM240A, FBXO47, FCGRT, FFAR4, FIGLA, FOXN2, FUNDC1, GAB2, GABPA, GADL1, GCKR, GFOD2, GFY, GH1, GIPC1, GPR61, GPR62, GRM6, GTF2IRD2,
HBA2, HLX, HSPB6, IFI44L, IGF1, IL25, IQCF2, ISLR, ITGB7, KCNK3, KLF2, KLRC2, LETM1, LGALS4, LGI1, LINGO3, LIX1, LOC114841035, LOC124900192, LPA, LRRC14B, LRRC46, LRRC71, LY6G6C, LY6H,
MAGEA12, MARCOL, MEIG1, MFSD6, MIMS2, MMP10, MMP24OS, MPP4, MRC1, MRGPRE, MS4A13, MS4A5, MSX2, MTURN, MUC20, MUC5B, MYLK2, MYMK, NDUFB8, NEU4, NFE2, NOTCH2NLB, NPIPA8, NPIPB5, NR2F2,
NTN4, NUDT14, NUP35, OLIG2, OR2A2, OR2A25, OR2AJ1, OR2B6, OR52E5, OR6B1, OR7C1, OSBPL1A, PADI1, PAMR1, PBOV1, PCDHGB2, PCMTD1, PDE6A, PHACTR3, PIP, POLR1G, POTEF, PPP1R1B, PRDM7, PRR18,
PRUNE1, PTGDR2, PTGFR, RAB44, RAD51AP2, RASL10A, RCBTB1, RCVRN, RHAG, RIIAD1, RNF113B, RNF148, RORC, RSPH4A, RSPRY1, RTN4, SELENOO, SERPINA2, SH2D1A, SH2D7, SLC12A3, SLC15A4, SLC17A1, SLC17A6, SLC26A1,
SLC2A14, SLFN12L, SMAD3, SMC2, SMIM17, SOX18, SPINK13, SRPX2, SSTR3, ST7, STC2, STOML3, TAFA4, TAS2R40, TCP11L1, TERF2, TEX13C, TGM1, TGM6, TKTL2, TLE7, TLR6, TM4SF1, TMEM109, TMEM187,
TMEM275, TMEM70, TMIGD2, TMPRSS12, TNFRSF13B, TNFRSF9, TOB1, TRIM55, TRPM8, TSSK4, TTC24, UBE2E3, USP6NL, VSX1, VWA7, WASHC2C, XCR1, ZNF189, ZNF267, ZNF66, ZNF705D
